Gene set: CDKN2A
Organism: Homo sapiens
Source: Harmonizome dataset LINCS L1000 CMAP CRISPR Knockout Consensus Signatures
Set type: gene perturbation
Association: gene-gene associations by differential expression of gene A following perturbation of gene B
Measurement: gene expression by L1000 assay
cyclin-dependent kinase inhibitor 2A. This gene generates several transcript variants which differ in their first exons. At least three alternatively spliced variants encoding distinct proteins have been reported, two of which encode structurally related isoforms known to function as inhibitors of CDK4 kinase. The remaining transcript includes an alternate first exon located 20 Kb upstream of the remainder of the gene; this transcript contains an alternate open reading frame (ARF) that specifies a protein which is structurally unrelated to the products of the other variants. This ARF product functions as a stabilizer of the tumor suppressor protein p53 as it can interact with, and sequester, the E3 ubiquitin-protein ligase MDM2, a protein responsible for the degradation of p53. In spite of the structural and functional differences, the CDK inhibitor isoforms and the ARF product encoded by this gene, through the regulatory roles of CDK4 and p53 in cell cycle G1 progression, share a common functionality in cell cycle G1 control. This gene is frequently mutated or deleted in a wide variety of tumors, and is known to be an important tumor suppressor gene. [provided by RefSeq, Sep 2012] (NCBI Entrez Gene Database, 1029)
Link: https://ncbi.nlm.nih.gov/gene/1029

Increased expression (249):
XIC, FIS1, RNASE1, EVI2A, PEG10, TIMM22, ALOX5AP, THBS1, LRRC17, ANXA3, HPGD, MT1E, POLR2D, RGS1, RPS5, RNF167, BCL2A1, C1orf54, LPAR6, HTRA1, ATF3, COG7, TUBB2A, PTK2B, PTGER4,
RGS4, CAV1, CKS2, HSPA6, SGCE, PLS3, GPX1, C1QA, MS4A4A, SERPINB2, DAD1, VSIG4, CEACAM6, SERPINA1, CCL4, EGR1, ITGAM, RAB38, SCN3A, PFN2, ADIRF, S100A9, TCEAL9, PCK1, UCHL1,
GPM6B, PITX3, FOXG1, AREG, MSR1, PHLDA1, CD69, LSP1, NPIPB3, CCN2, AOC1, APOBEC3G, CHI3L1, TSPAN7, S100P, SRGN, SMURF2, LY96, GPNMB, AP1S2, EDN1, TJP2, EFNB2, FAM107A, CLDND1,
RGS2, PLP1, HSPH1, GPR65, GOLT1B, RALB, IFT20, AKAP9, PLEKHB1, HPGDS, FKBP1B, AP2B1, FCGR2B, C1QB, CETN2, PLK2, SFRP4, COMMD10, TAX1BP3, RCBTB2, COA3, MMP8, WASL, GABARAPL2, PENK,
LTF, TMEM14A, ICAM2, TCTA, PSMD10, MXRA7, ARMCX1, GJA1, ANG, F2RL1, RBM7, NOTCH1, PAN2, ARHGEF2, PJA1, TIMM8B, RPA3, PUDP, ACAT1, MAL, GSTO1, ECI2, UQCR11, EIF1AX, CEACAM8,
SNX7, ZNF410, FXYD3, LST1, STX8, KDM6A, TMEM230, CD320, CCNB1IP1, CXCL8, CAPG, DNAJB9, AP3S1, CDC42EP3, VEGFA, STXBP6, REXO2, H2AC6, CASP1, OFD1, CD86, MAGI2, TEX30, DCUN1D4, MPC2,
SDHAF3, GINS2, EFHD1, RALA, NEDD9, CNN3, MT1G, EFEMP1, MGST3, HMGB3, RRAGA, NCF2, ASAP2, TIMP3, SAR1B, UPP1, CGRRF1, TOX, IL17RB, CIAO2B, ENPP4, FXYD6, AZGP1, H1-2, SAMSN1,
MS4A3, ACTR10, CCL20, HTR2B, PPP1R9A, TRAPPC2L, CRIPT, CDKN2A, TNNT1, CPA3, JAM2, SYT11, SLC25A46, GASK1B, TKTL1, GALNT1, DDIT3, MRPL48, S100B, IFT88, XCL1, ID3, HPSE, MAGEH1, C1QTNF3,
RAP1GDS1, TPST2, MUC5AC, RELB, ALB, CST7, ARPP19, PRDX4, NCF4, TMEM14B, DEFA4, RPL10, CA8, DSG2, COL11A1, C1QBP, ARPC1A, PHLDA2, MAFF, NR4A1, SUGCT, LITAF, TREM2, CTSD, BDH2,
UAP1, ARL4C, CASD1, IFNAR1, CSRP2, CSTA, CD59, CXCL11, SERPINA5, PSEN1, NAT1, TCEAL2, FBN2, COMMD3, PLEKHM1, MT1X, RNF125, STK38L, S100A8, CAPN3, ATP6V1D, UBL3, BBOX1, BET1

Decreased expression (250):
HS2ST1, MAP7, CXCL14, SSBP2, KDM5D, HOXC6, EIF1AY, STAT3, EEF1A2, HMGCS1, LSM5, DPYSL3, NELL2, GAL, CHST2, AKAP8, MX1, C1S, RGS5, TRIM14, OLFM1, RPS4Y1, MAP3K5, PIK3C2B, KANK1,
CPS1, DES, FADS1, COL3A1, RAD23B, MYH11, TNC, THOC2, OAS3, ACAT2, MGP, SYNM, TAP1, DNAJA3, ECPAS, C1R, COL1A1, COL15A1, KANK2, TXLNA, SERPINB5, TFPI, BMP4, TSPYL5, PDLIM3,
LY75, TWF2, A2M, MGLL, REEP1, NPTX2, AQP3, CALCA, RAPSN, PRDX2, CCL19, WNT5A, YBX3, CFH, SNAP25, FOXF1, OSBPL10, WDR7, LMNB1, L1CAM, BRD2, CEACAM5, ATP1A1, CBS, PDIA3,
DRAM1, HLA-B, NR2F1, MKNK2, ACP2, SERPING1, MEN1, RET, LIMCH1, COL6A3, CBX6, SKIC2, EIF5B, INSR, CNR1, PDZK1IP1, HSPB8, CFB, ACVR1B, DHRS3, MAN1A2, DEGS1, SLC38A1, NUCKS1, LIG1,
MOAP1, PTP4A2, SLC24A3, PPL, CXADR, ERBB3, LY6E, NCOA3, STUB1, IGSF3, SEL1L3, DDX21, BRD4, MGAT4B, NFIB, HLA-C, GSTT1, GBP2, GAS1, NTS, COL1A2, PTGES, ADCY1, LOXL1, ANP32B,
NEFM, ADCY9, U2AF1, TRPM4, FBXW7, NMU, YWHAB, RBM47, LPP, CTSA, PKP3, SYNE2, PRPH, ETS2, CRIP1, ZMAT3, HNRNPA1, FAM120A, SCARB1, AKT1, HNRNPA3, CELF1, CCL21, NPTXR, LTBP2,
STAT1, DHCR24, SIM2, TIMP1, GABRE, IGFBP2, SLC6A8, TFAP2C, NQO2, PRKCB, NME3, SLCO3A1, FKTN, LPCAT3, RETREG1, VWF, C1RL, IMPA2, SEC61A1, LMO2, CXCR4, CLU, KPNA6, VCP, RBPMS,
GOLPH3, NDN, TSPAN8, JADE1, COPS7A, FOXN3, MYO6, UBR7, WEE1, MICALL1, ADGRE5, CHD4, TAOK3, MTCL1, IGFBP5, PRKDC, CORO1B, ATP2A2, MTA1, LUM, APOL1, RALGDS, CPT1A, GNPTAB, BCLAF1,
HDAC1, TESC, RSRP1, KIF14, KCNK3, OAS1, CD36, SUB1, EIF2S3, NR3C1, SLC39A8, NPAS2, TXN, MOCOS, COL18A1, ARIH1, FARP1, FNBP1, PTPN3, CSPG5, RBM38, RASA4, DDR2, RABEP2, DDX3Y,
TUBA4A, TPM2, NFATC1, CTSZ, ACTC1, DCLK1, ENAH, SLC16A6, PTGDS, CCNF, RUVBL1, PRR7, COX5A, CCND3, ELK3, ADCY3, MXRA5, VAMP1, PHF20, ASF1B, IRAK1, TCF20, MAPKAPK2, ZMYM4, FUBP1
